Organism: Homo sapiens
Source: Harmonizome dataset Tahoe Therapeutics Tahoe 100M Perturbation Atlas
Set type: drug perturbation
Association: gene-drug perturbation associations by differential expression of gene following drug perturbation
Measurement: gene expression by RNA-seq

Increased expression (100):
NDRG1, COL6A3, FN1, TRIO, SERPINE1, STC1, CD44, ATP13A3, LOXL2, PLOD2, ITGA2, FMNL2, VEGFA, SPOCK1, APP, GBE1, LTBP1, MTSS1, ERRFI1, JARID2, CXCL8, ESYT2, YWHAZ, SPAG9, GRB10,
HSPA5, RUNX1, CADM1, FNDC3B, LDHA, PTK2, PDE10A, NAV2, SLC5A3, SMAD3, EXT1, MACF1, MYH9, DOCK5, ARRDC3, COL5A1, UBR5, MAP4K4, PICALM, ANXA1, GNAI3, EFNA5, ANTXR2, LOX, CAMTA1,
RLF, RB1CC1, CA12, ANKRD36, NBAS, GSK3B, TM4SF1, ANKRD11, CD109, YEATS2, TMEM165, PTGS2, TNIP1, COL7A1, KLF7, COL6A2, ICAM1, SLC16A1, RNF145, RIGI, POLR2A, MRTFA, SEC23A, TMF1, PRELID2,
SLC20A1, AZIN1, RNF168, MYO9B, HILPDA, IGFBP3, MYO10, HOOK2, UBE2O, USP34, SCAF8, IQGAP1, PPP6R3, MARCHF6, KCNMA1, WRN, EP300, SLC6A6, MBOAT2, GFPT2, RYK, SHB, RBPJ, SPTBN1, CALU

Decreased expression (100):
VIM, TMSB10, MT2A, SPARC, FTL, HSP90B1, TIMP3, PTMA, ADAMTS6, MARCKS, YBX1, RPS19, B2M, LGALS1, TMSB4X, RPS3, RPS8, RPLP1, RACK1, RPS6, RPL26, CALD1, PALLD, TPM2, RPL23,
ENO1, RPL12, RPL7, TPI1, PKM, RPS20, RPL19, RPL35A, RPS17, EGR1, S100A6, MAP1B, IFITM3, NPM1, CAV1, INHBA, RPL11, RPL8, PFN1, CALR, RPL30, TPM4, WASF2, CYB5R3, CAVIN1,
RPL36, POTEF, SEPTIN7, EEF2, SH3BGRL3, VCL, AKAP12, RPLP0, RBMS3, ACTG1, NALF1, PIEZO2, FTH1, CALM1, GAPDH, C12orf75, RPS12, PSMA7, S100A9, RPS2, TPM1, RPL13A, RPL37A, RPL32, HMGA1,
SERBP1, EIF2S2, ADAM12, PHLDB2, SRGN, BSG, NUCB2, P4HB, SLC38A1, HMGB1, RAP1B, ITGB1, PTP4A2, POSTN, RPL17-C18orf32, HSPD1, RPL34, TSC22D2, ERBIN, TAX1BP1, IGFBP7, RPL5, EIF4G3, NAP1L1, ROBO1

Gene list: Ivermectin_HS-578T
Ivermectin perturbation in HS-578T cell line (Tahoe Therapeutics)
